Lovastatin-450 mg/kg in Corn Oil-Rat-Kidney-0.25d
Rattus norvegicus, Enrichr library DrugMatrix

Set type: genes differentially expressed in rat or human cells and tissues after a compound
Resource: https://ntp.niehs.nih.gov/drugmatrix/

Up-regulated or higher (333):
Abtb2, Acaa2, Acadl, Acads, Acsl1, Acta2, Acyp1, Adi1, Agxt2, Akr7a3, Aldh16a1, Amacr, Amfr, Ap2m1, Apcs, Apoa1, Apoe, Aqp7, Arf5, Arpc1a, Aspa, Aspg, Atp5f1d, Atp5mc2, Atp5pb,
Atp6v0b, Atp6v1f, Atp6v1h, Bckdhb, Bdh2, Brd2, Bsg, Btf3, Btg2, C18h18orf32, C5h1orf174, C5h1orf210, Ca2, Calb1, Calm2, Camk2n1, Canx, Capn15, Cbr4, Ccn2, Ccs, Cd63, Cdk1, Cebpd, Cela1,
Ces1c, Ciao2a, Cib1, Cltrn, Cmbl, Cndp1, Col4a1, Comt, Copb2, Cops9, Cotl1, Cox19, Cox5a, Cox7a2l, Cox7b, Crym, Csrp1, Cstb, Ctsh, Cubn, Cyp2e1, Cyp4a8, Dcxr, Ddit4l, Decr1,
Degs1, Depp1, Dio1, Dnaja2, Dnpep, Dohh, Dpp7, Dpys, Dusp2, Dynll1, Echs1, Eci3, Eef1b2, Egf, Eif2b4, Eif3g, Eln, Emc3, Entpd4, Ephx1, Ephx2, Erp29, Espn, Ethe1, Ezr,
Fahd1, Fam20c, Farsb, Fbl, Fbp1, Fbxo9, Fh, Fmo1, Folr1, Fos, Fxyd2, G0s2, G6pc1, Gadd45a, Gadd45gip1, Galnt11, Gclm, Ggh, Glyatl2, Gng13, Gprc5c, Gpx3, Grem1, Grhpr, Grpel1,
Gsta2, Gsta3, Gstp1, Haao, Hadhb, Hcfc1r1, Higd2a, Hipk1, Hipk2, Hnmt, Hoga1, Hpn, Hspa8, Hspe1, Iah1, Ibsp, Id3, Idh3g, Immt, Isoc2b, Isyna1, Jun, Junb, Kcna2, Kdelr1,
Kgd4, Khk, Kifc1, Kmt2b, Lage3, Lamp1, Lamtor1, Ldha, Ldhal1, Ldhb, LOC685548, Luc7l2, Lyz2, Mcee, Mgat1, Mgat3, Mgp, Mgst1, Mpst, Mrpl16, Mrpl41, Mrpl53, Mrpl9, Mrps16, Mrps23,
Mrps25, Mrps31, Mrps35, Mrps7, Mrps9, Msrb1, Mtch2, Ndrg1, Ndufa10l1, Ndufaf3, Ndufb11, Ndufb5, Ndufb7, Ndufb8, Nherf1, Nipsnap1, Nisch, Nit1, Nlrp6, Nptxr, Nr2f2, Nrep, Nubp1, Nudt21, P4hb,
Pabir1, Pbld1, Pdk2, Pdpk1, Pebp1, Perp, Pfdn1, Pfdn5, Pgam1, Pgrmc1, Pklr, Pnrc1, Pold4, Ppa1, Ppp1ca, Ppp1cc, Ppp3ca, Prdx1, Prdx2, Prodh2, Psma1, Psma4, Psma6, Psmb3, Psmb7,
Psmc5, Psmd12, Psmd3, Psmd4, Psmd6, Rab11a, Rab11b, Rab3ip, Rab5if, Rack1, Ran, Rarres2, RGD1561181, RGD1564906, Rhoc, Rnasek, Rpl10, Rpl13a, Rpl32, Rpl39, Rpl6, Rps10, Rps11, Rps17, Rps20,
Rps3a, Rps5, Rps6, Rpsa, Rraga, Rrp7a, Rtl8a, S100a1, S100a16, S100b, Samm50, Sars1, Sccpdh, Scn4a, Scoc, Scp2, Sctr, Sdf2l1, Selenbp1, Selenof, Selenop, Slc22a1, Slc22a12, Slc22a2, Slc25a20,
Slc25a25, Slc25a3, Slc27a2, Slc31a2, Slc37a4, Slc3a1, Slc3a2, Slc7a12, Slco1a1, Smad5, Snrpb, Sod1, Sparc, Spp1, Spry1, Ssna1, Stmp1, Sub1, Suclg1, Tagln, Taldo1, Tarbp2, Tbca, Tff3, Thnsl2,
Timm13, Tmbim6, Tmem14c, Tmem205, Tnfsf12, Tns1, Tpt1, Trappc6a, Trir, Tsc22d1, Tspan8, Ttc1, Tuba1b, Tubb4b, Txn1, Txndc12, Txndc15, Txnip, Txnl4b, Ube2v2, Umod, Upb1, Usp40, Vps29, Vps51,
Wbp2, Wfdc2, Xylb, Yipf1, Ypel3, Zfp36, Zfp36l1, Zfp746

Down-regulated or lower (267):
Manba, Tjp1, Stard7, Smtnl2, Slc25a52, Slc35b3, Arl8b, Cycs, Nifk, Ndufa3, Rps8, Thada, Baat, Pon2, Gstt3, Plcg1, Papss1, Tspan3, Slc6a18, Tceal9, Mims1, Tmed10, C10h5orf15, Trnt1, Ankmy2,
Coprs, Alas2, Aadat, Dstn, Ceacam9, Rbm8a, Ppp2cb, Mpp1, Cisd1, Tmem134, Sptbn1, Tcp1, Phb2, Cdv3l1, Pacc1, Slc19a1, Fyttd1, Wdr83os, Cdk11bl1, Bnip3l, Fbxw5, Slc4a4, Dram2, Ankrd13c, Snrnp27,
Adprs, Rnf10, Mapt, Abhd14a, Abhd14b, Sdcbp, Fth1, Pts, Trappc2, Csde1, Ivns1abp, Adss2, Sft2d2, Ndfip1, Nudt7, Map4k3, Sypl1, Uqcrh, Tprg1l, Abi1, Ghdc, Col4a5, Dus1l, Eps8, Tgm2,
Lyplal1, Ltap1, Sdhd, Abhd8, Cnn3, Kmo, Eif5, Ptgds, Ece1, Slc25a4, Gucy1b2, Mdh1, Bri3, RT1-Da, Tm9sf2, Wsb2, Aldh6a1, Syvn1, Psmd2, Atg12, Nfe2l2, Cisd3, Puf60, Itm2c, Nlgn2,
C17h6orf62-ps1, Pah, Hexa, Sert1, Glul, Irak2, Arf4, Adhfe1, Top1, Clp1, Ugdh, Rfk, Auh, Uso1, Popdc2, HIAT1, LOC100912041, Dab2ip, Uap1l1, Pck1, Cept1, Atp5f1a, Atp5mc1, Osbpl9, Sult1c2a,
Gabpb1, Sumf2, Vdac3, Hsbp1, Dock8, Flna, Dusp7, Dpp4, Dars1, Pnp, Fat1, Acy1, Cwc27, Trim2, Psma5, Cltc, Emc10, Eif4g2, Cd74, Vrk3, Nsmce1, Churc1, Psat1, Tsen34, Tmed2,
Apoo, Hpcal1, Prph, Dlat, Ndufs7, S100a4, Ptcd3, Zc3h15-ps3, Ppfibp1, Grn, Prelid1, Hdip1, Echdc2, Ctla2a, Atp5f1c, Rps15, Asic3, Usp14, Plpbp, Tollip, Wdfy1, Hspa5, Fahd2a, Fam111a, Rbbp7,
Sdhb, Gk, Ankib1, Acss2, Akr1a1, Elp2, LOC690109, Shmt2, Palm2akap2, Hnrnpm, C13h1orf115, Rnpep, Pyroxd2, Bpnt1, Gabarap, Gdi2, Galm, Pmpca, Serpini2, Ddc, Acadm, Mrps5, Park7, Ahcy, Cd99l2,
Hnrnpk, Nnt, Dst, Gclc, Prps1, Cdipt, Atp5mc3, Wdr13, Cryz, Sumo3, Rbp1, Ctnnal1, Fbxo7, Spp2, Lgals8, Lypla2, Aifm1, Vdac2, Epcam, Tmed7, Bex3, Smim7, Slc38a2, Hmga2, Etnk1,
Tgoln2, Atp1b1, Ybx3, Src, Atp6v1a, Tacr1, Bkgd, Hmgn1, Glod5, Atp5po, Nr1h4, Vegfa, Cdhr5, Eif5b-ps1, Pcca, Snw1, Rab11fip5, Pxmp4, Tmem256, Vamp4, Fhl1, Hao2, Skap2, Cxcl12, UGT1A6,
Sephs2, Chpt1, Anp32e, Sostdc1, Tmem252, Eif4e, Slpi, Pcbp1, Plau, Katnbl1, Defb1, Tln2, Irf2bpl, Lrpap1, Mfn2, Snx5, Glb1
